# EWSR1 KD human GSE27524 sample 494

Organism: Homo sapiens
Source: Enrichr library Single Gene Perturbations from GEO
Set type: genes differentially expressed after knockdown, knockout, mutation or overexpression of the named gene

Up-regulated or higher (336):
SCRG1, EDNRA, TFPI, RASL11B, PRPH, ARID5B, SRPX, LOX, MYLIP, CALCRL, PPP1R3C, DCHS1, GPX3, SPRY2, KIF5C, BHLHE40, S100A4, IL33, PID1, EHD3, COL3A1, FILIP1L, PDZRN3, TMEM100, RNASE4,
BDNF, GSDME, GUCY1A2, ITGAV, S100A10, SYNE3, ZIC1, FOXC1, TPM1, DCLK1, CYP1B1, LRRC17, RAI14, ANKRD13C-DT, COL6A3, DNM1, SORL1, CYTL1, FAR2, SNAI2, SERPINE1, PTN, KIFAP3, KLF3-AS1, LARP6,
PDLIM1, CXCL12, SOX9, CCN1, TDO2, FAM110B, CA12, PDGFRL, DSP, P4HA2, TNFSF18, CALHM2, THSD7A, BBOF1, SPATA20, MARK1, PLAU, SLAMF1, CRABP1, PTX3, NUAK1, ADM, MATN2, NBL1, MME,
TRIB3, MYLK, SULF1, PDLIM2, NEDD9, PDCD4, NDRG1, CCL2, PLSCR4, SASH1, RTN1, HEY1, CRISPLD2, VCAN, PTGFR, SAT1, MANBA, ALDH1A3, ITPR1, FGL2, ARHGAP29, NT5E, CTSO, TRIL, SPOCK1,
JUNB, BACH2, DDIT4, ORAI3, MGLL, EYA1, FZD7, NR4A2, H2AC19, PCTP, PINK1, TNS3, TCIM, IRF9, EPAS1, MEF2C, SERPINF1, PRRX2, PLK2, UGCG, TNFSF15, PLAT, NID1, CRELD1, OPTN,
RIN2, RBMS3, PIM1, CSGALNACT1, ZCCHC24, IL11RA, HMGCL, SOBP, IGFBP5, DRAM1, BMP5, ANOS1, TMEM45A, LRP1, NID2, TRIM62, H2BC21, LMO2, FAM114A1, ACSF2, NLRP1, GEM, DAAM2, ANXA4, UPP1,
GPR37, IGSF3, KCTD12, PLAC1, OAS1, LPL, IGFBP2, SHFL, PLCB4, ANGPT1, CDH2, CRYAB, DNAJB9, RFTN1, SNED1, ROR2, CXCL8, HTRA1, TRAM2, CCNG2, ITGA4, GDF15, FAP, AQP1, POLD4,
B3GALT2, PDGFRA, TENM3, RGS4, DPYD, ARMCX1, PCK2, COL5A1, GAS2, GATA6, IFI44L, TP53I3, CYBRD1, CXCL14, ZFHX4, TGFB1I1, MYL5, PMP22, NUPR1, FMO1, TNFAIP3, PHLDA1, FOS, INHBE, SELENBP1,
SERPING1, LITAF, RPS6KA5, PTGS2, DACH1, CDC42EP3, A2M, CCPG1, CEMIP, RHOBTB1, KDR, GSN, NMRK1, SEMA6D, CCN2, GPC4, TGFB2, TNFSF4, LINC00312, FOXO1, CALCOCO1, PDP1, SLC17A5, CHST2, FBN1,
CHAC1, EFEMP2, SLC14A1, PDZD2, TSPAN5, HBEGF, VLDLR, SPRY1, ZNF804A, WIPI1, TGFBR3, LOXL2, DACT1, ADGRL2, CPE, COL11A1, PTPRG, H2AC6, TNIK, RGS16, MMP2, TLE1, MFAP4, MAP2, LMCD1,
KCNMB4, IER3, PDGFRB, GAA, GPNMB, MICAL1, TRAPPC6A, RASL12, SPARCL1, ATP6V1G2, UBE2L6, IFITM1, PTPRO, PPIC, SOSTDC1, EGR3, ATF3, PAMR1, LTBP1, UBE2H, SEMA6A, DAB2, FRMD4A, LRP10, SELENOP,
SEMA3A, IFIT3, IGFBP7, LUM, DKK1, CLIP3, PNRC1, ZFP36, HSD17B2, BTG1, SYNPO, SPATA6, TRPS1, ADRB2, RND3, ASPN, ABCA8, MAGED2, CRABP2, MTUS1, ARSJ, C1R, KLF5, MMP10, FHL1,
MXRA5, MGP, MXD4, BNC2, TGFBI, LGALS3, ATP2B1, DCN, DENND2A, TFAP2C, RGS20, OLFML2A, JAM2, ENC1, PRSS23, LMO4, COL1A2, GAP43, KLHL24, TFAP2B, VCAM1, STC1, CAPN6, COLEC12, NR3C1,
SDC2, KDELR3, LIMCH1, NNMT, EDN1, BBOX1, CAMK2N1, F2RL2, CTSF, OSR2, STON1

Down-regulated or lower (264):
PUS1, CSPG5, SLC29A1, BRCA2, TTC13, DNAJC9, RRM2, E2F1, GINS2, EXO1, SLC68A1, ASPM, NUDT1, NUDT15, PLK1, PMCH, CEP72, KIF15, GINS3, CDCA3, PCDH8, ETS2, ENO2, PKP1, ARHGAP11A,
UBE2C, CENPU, POLE2, CXCR4, WDHD1, DKK2, CPB2, CDCA8, CHRNA5, CDK1, ARHGAP19, RRM1, NCAPG2, PRIM1, NPY1R, BMAL2, CCDC86, DSCC1, KIF18B, RNFT2, BID, ORC6, CLN6, XPO4, POP1,
DAB1, CCNB1, ERCC6L, CEP55, C9orf40, BORA, ACOT7, BCL11B, POU1F1, ATAD2, PKMYT1, CENPM, SMC2, DTYMK, EEF1E1, OSBPL3, ADGRG2, KIF4A, DCLRE1A, UBE2S, HOOK1, XAGE1B, TTLL12, DCLRE1B, MKI67,
POLD1, PIMREG, UTS2, MAD2L1, PNP, TROAP, DLG2, GINS1, CDC6, GMNN, GTSE1, CHAF1B, CENPF, BARD1, EAF2, KIF2C, CCNF, C7, TTK, CDC20, FOXM1, CCND1, LMNB2, FEN1, POLA2,
ADRA1D, IFRD2, DCTPP1, NCAPG, SLC5A6, DGKG, PLS1, IMPA2, POLR3K, AEN, PARPBP, CDKN3, CENPE, CHEK2, HJURP, THEM6, SUV39H1, TRIP13, ALG8, CNTNAP2, FANCI, PBK, DEPDC1, OIP5, PSRC1,
RAD54L, KMO, KIF20B, POLA1, MCM3, CALCB, CDT1, CLDN1, KIF20A, CDCA4, NR0B1, DNA2, MCM7, MCM10, BIRC5, E2F8, MCM4, SORD, CENPN, AURKA, CTPS1, SHCBP1, SLCO5A1, NCAPD3, POLE,
PEG3, ZNF107, TPX2, RFC5, LMNB1, PASK, RECQL4, TEAD4, PRKCB, APOBEC3B, RMI1, TIPIN, DDX11, NCAPH, NEK2, TFEC, PPAN, FIRRM, KIF14, FLI1, BLM, ENDOG, CXADR, GFRA2, ECT2,
FANCA, RNASEH2A, MCM5, MYBL2, POLD3, TPSB2, VRK1, NDC1, KIF22, RHOH, TEDC2, RFWD3, ASF1B, CHEK1, CENPI, PPP1R1A, GNA14, DTL, RIBC2, NPY5R, CENPA, ORC1, PDSS1, MYBL1, ESPL1,
KNTC1, BRCA1, TSEN2, LIG1, CKS1B, TAF5, RFC3, CHAF1A, KIF18A, NEIL3, RANGAP1, WDR76, RFC2, SPAG5, NCAPD2, NSD2, TK1, POLQ, STEAP1, LOC642846, STRA13, GYG2, KIF11, TACC3, MELK,
BRIP1, CDC25A, STIL, AUNIP, EXOSC9, ABHD3, CCNA2, PSMC3IP, RAD51AP1, NPY, PTGER3, CDC45, HELLS, SKA1, PLK4, SPC25, CIT, KIFC1, BUB1B, ZBTB16, NEMP1, GINS4, RBL1, DSN1, NDC80,
ADRB3, NUSAP1, AURKB, DLGAP5, HMMR, MCM2, KIF23, MNS1, PRC1, ZSCAN16, ZWINT, PENK, SUV39H2, PADI2

Study: GSE27524
